Organism: Homo sapiens
Source: Enrichr library Drug Perturbations from GEO
Set type: genes differentially expressed after treatment with a drug or compound
Resource: http://www.ncbi.nlm.nih.gov/geo/

Up-regulated or higher (343):
ABCA12, ACAD11, ACER2, ACOT13, ACSF2, ACVR1C, ACVRL1, ADAP2, AHNAK2, AKR1B10, AKR1C3, ALDH7A1, AMPD3, AMZ2, AMZ2P1, ANKRA2, ANKRD29, ANXA4, APH1B, APOBEC3B, APOBEC3C, APOBEC3F, APOBEC3H, APOL1, ARSL,
ASB9, ATOSA, ATXN3, B2M, BBS4, BCAM, BDH2, BIK, BLOC1S2, BMP4, BRINP2, BTG1, BTG2, BTN3A1, BTN3A2, C1R, C1RL, C22orf46P, CA2, CA5B, CABCOCO1, CABYR, CCDC190, CCDC51, CCNG1,
CD24, CD82, CDC42BPG, CDC42EP3, CDH1, CDKL4, CDKN1A, CFAP68, CFI, CHRNA6, CITED2, CLEC6A, CLTRN, CMBL, COL17A1, CPA4, CPEB2, CRIP2, CSGALNACT1, CTBS, CYFIP2, CYTIP, DCAKD, DCP1B, DDB2,
DDIT4, DDR1, DGKA, DHRS7, DNAI3, DNAJB4, DNAJC22, DOK1, DRAM1, DSC2, DSTNP2, DYNC2LI1, EBI3, EEF1A2, EFCAB10, EHF, EPCAM, EPHX4, EPPK1, ERAP2, F2RL2, FANCF, FAS, FBN1, FBXO22,
FBXW7, FDXR, FHL2, FLJ13744, FLJ44635, FOLR1, FOXJ1, FRAT1, FRMPD2, FRMPD2B, GABARAPL1, GALNT12, GAS6-AS1, GCA, GDF15, GOLGA8T, GPX2, GRAMD1B, GRAMD2B, GSN, GSTT1, GYPA, H19, H2BC12, H3C6,
HERC6, HLA-DMA, HNRNPA3P1, HOXA5, HP, HSP90AA6P, HSPB3, HVCN1, ID2, IFI35, IFI6, IFIT1, IFITM1, IGBP1P1, IKBIP, IL13RA2, IL18, ILDR2, ING4, INPP1, ISCU, ITM2C, KCNJ16, KCNMB4, KLHL24,
KRCC1, KRT38, KRT6B, LACC1, LACRT, LAMC2, LBH, LDHC, LETMD1, LINC00221, LINC01356, LINGO1, LITAF, LOC101927770, LOC400590, LPCAT3, LRP1, LY6S-AS1, LYPD6B, MAP1B, MAPKAPK5-AS1, MBOAT1, MDM2, MFGE8, MGAT4C,
MGST3, MICALL1, MIR302A, MIR302B, MIR30E, MR1, MSX2, NCALD, NCEH1, NDNF, NDRG1, NMU, NRG1, NRP1, NTPCR, OR51B4, PADI3, PAQR8, PARP3, PATZ1, PCDHB13, PCDHB14, PDCD4, PDE7B, PDK4,
PDLIM1, PGAP1, PGM2L1, PHF21A, PHLDA3, PI4K2A, PIR, PKIA, PLA1A, PLAAT4, PLCD1, PLCL1, PLD3, PLEKHB1, PLEKHG1, PLEKHH2, PLK2, PLXNB2, PMAIP1, POLH, POLR3GL, POPDC1, POU5F1, POU5F1B, PPM1D,
PPM1N, PPME1, PRAME, PROCR, PRRG4, PSAT1, PSMB8, PTAFR, PTPRM, PTPRU, RASL11B, RBP7, RETREG1, RETSAT, RHOC, RLN2, RNA28S5, RNU4-2, RNU5B-1, RPL13AP3, RPL13AP6, RPL23AP53, RPL23AP82, RPL23P8, RPS27L,
RPS29, RRM2B, S100A11, SANBR, SAT1, SCARNA9, SCN2A, SCNN1A, SEC22B, SEMA3D, SEMA6D, SERPINE1, SERPINF1, SESN1, SGK1, SGK2, SLC16A4, SLC22A2, SLC2A12, SLC35D2, SLC66A3, SLC7A8, SLC7A9, SMARCA1, SMIM14,
SNORA22, SNORA73A, SNORD116-1, SNORD116-14, SNORD116-15, SNORD116-19, SNORD116-20, SNORD116-21, SNORD116-24, SNORD116-26, SNORD116-8, SNORD116-9, SNORD13P1, SNORD28, SNORD45A, SNX10, SPINK2, SPOCK1, SPP1, SPTSSA, SRPX2, SSTR5-AS1, STARD4, STAT2, STK17A,
STX11, SULF2, SULT1A2, SULT1C2, SYTL1, TAFA4, TCN2, TCP11L2, TGFB1, TM4SF1, TM7SF3, TMBIM1, TMC7, TMEM40, TMEM45A, TMEM59, TNFRSF11B, TOB1, TP53I3, TP53INP1, TRAF3IP2, UBE2H, UCP2, UIMC1, UQCRBP1,
USP32P1, VAMP8, WASHC3, WDR49, WNT7A, XPC, XPR1, YPEL3, YPEL5, ZBBX, ZNF563, ZNF610, ZNF626, ZNF737, ZNF782, ZSCAN31, ZSWIM3, ZSWIM6

Down-regulated or lower (257):
ACYP2, ADGRF1, AFAP1L1, AFG2B, ALG1, ANKRD52, ARHGAP26, ARSB, ASNS, ASTE1, BARX1, BCAS1, BEND3, BIRC3, BMAL2, C6, CADPS2, CALML4, CAMTA1, CATSPER3, CCDC86, CCNF, CDH2, CENPE, CENPO,
CEP15, CEP41, CHAC2, CHAF1A, CHKA, CHST11, CLSPN, CORIN, CPS1-IT1, CYP3A4, CYP4F12, CYP4Z2P, DAW1, DDX12P, DGKE, DHRS2, DHX37, DICER1, DLEU2, DOCK11, DOCK5, DOT1L, DPH2, DSC3, DSEL,
E2F8, EDNRA, ENOX2, ENPP1, EPS8, EXO1, F2RL1, FAM81A, FANCM, FGF18, FIGN, FLJ30064, FNTB, FRG1BP, FUT8, GABPB1, GAS2L3, GEMIN4, GMEB1, GRK3, GTPBP6, H1-0, H1-1, H1-2, H1-3,
H1-4, H1-5, H2AC12, H2AC13, H2AC14, H2AC15, H2AC16, H2AC18, H2AC20, H2AC21, H2AC25, H2AC4, H2AC7, H2AC8, H2BC11, H2BC12L, H2BC13, H2BC14, H2BC15, H2BC17, H2BC20P, H2BC9, H3C1, H3C11, H3C12,
H3C13, H3C2, H4C12, H4C13, H4C14, H4C15, H4C16, H4C2, H4C9, HCFC1, HDAC9, HKDC1, HORMAD2, HSPA1A, HSPA1B, HSPA6, HSPE1, IMPG2, ING5, IPO4, ISL1, ITGB8, JCHAIN, JUN, KBTBD8,
KCNAB3, KCNIP1, KIF14, KIF4A, KIR2DL1, KLC2, KRTAP5-5, LANCL2, LCOR, LDLR, LINGO2, LOC100131826, LOC100287290, LOC101928673, LOC283588, LOC285847, LOC642980, LONP1, LPAR6, LRRC8B, MAB21L1, MACROD2, MALL, MARCHF3, MCM5,
MCM8, MED16, MID2, MIR15B, MIR19B1, MIR600HG, MKI67, MNS1, MPP7, MT1X, MTARC1, MYBL1, NEK1, NFIB, NMT2, NOS1, NUP188, ODAD2, OR12D3, OR1F2P, OR2L8, OR4A47, OR4D9, OR8K3, OSBPL6,
PARG, PARM1, PAXIP1, PFKM, PHGDH, PIGW, PLCE1, PLK4, POLA1, POLR1G, POLR3B, POLR3G, POTEH, PSTK, PTPRR, QTMAN, RAD23A, RBM14, RBM44, ROCK1P1, RUBCNL, RUNX1, SACS, SART1, SCARNA14,
SCFD2, SEH1L, SEMA5A, SERPINE2, SERTAD2, SGO2, SLC35D4, SLC36A1, SLC5A3, SLCO1B3, SLCO1B7, SNORA10, SNORA15, SNORA41, SNORA62, SNORD102, SNORD116-28, SNORD14E, SNORD30, SNORD50B, SP4, SPAG5, SPANXN1, SPATA13, SPRY2,
SPRYD3, ST6GALNAC3, STAG1, STS, SUPT20HL2, SVIP, SYBU, SYDE2, TAGLN, TAS2R31, TEX15, TMTC2, TMX4, TPRX1, TRGV7, TSPAN8, TTC27, TUBA1A, TUBGCP3, UCA1, UQCC3, URB2, USP37, UTP20, WDR4,
WDR7, WWP2, XAGE5, ZNF407-AS1, ZNF462, ZNF595, ZNF704

Gene set: cisplatin DB00515 human GSE47856 sample 3159
Study: GSE47856
